Organism: Homo sapiens
Source: Enrichr library Table Mining of CRISPR Studies
Set type: hits from tables of published CRISPR screens

Genes (11):
- MED12 (mediator complex subunit 12)
- UBA1 (ubiquitin like modifier activating enzyme 1)
- SLC16A2 (solute carrier family 16 member 2)
- FZD6 (frizzled class receptor 6)
- ABCB7 (ATP binding cassette subfamily B member 7)
- NSDHL (NAD(P) dependent 3-beta-hydroxysteroid dehydrogenase NSDHL)
- IDS (iduronate 2-sulfatase)
- GJB1 (gap junction protein beta 1)
- TIMM8A (translocase of inner mitochondrial membrane 8A)
- PRPS1 (phosphoribosyl pyrophosphate synthetase 1)
- FLNA (filamin A)

Gene list: Dbsnp sapiens homo pathogenic tandem, PMC3303744 (Table10)
Study: PMC3303744
